Organism: Homo sapiens
Source: Harmonizome dataset CM4AI KOLF21J CRISPRi Gene Perturbation Atlas
Set type: gene perturbation
Association: gene-gene perturbation associations by differential expression of gene A following perturbation of gene B
Measurement: gene expression by RNA-seq

Increased expression (252):
OR52E5, ABCG4, PTGER1, ZNF556, TDRD1, RDH8, RGPD3, RLN1, PROC, CYLC1, HBZ, UBE2U, MYPN, DSG3, MYL10, TBR1, LILRB3, SLC30A2, TNFSF13, C19orf67, GPR26, FLI1, ARHGEF15, GRIN2C, AVP,
BMP3, DSPP, HIGD1C, CHTF8, VPREB3, PASD1, YIPF2, NLRP6, IL17D, OR51I2, NKPD1, OR5A1, GPR35, BMP5, C20orf202, ACER1, MGAT4D, SPAG8, TRPC7, EPHB3, ERAP2, FGF4, BTBD19, TCN1, GLIPR1L2,
ARL5C, PTPRH, MTNR1B, SLC35D3, CAPN11, ZNF436, OR2A7, OR2A1, PVRIG, FPR1, MAGEB3, IRF5, CACNG2, PIWIL1, CFAP45, BHLHA9, ZNF575, RGS22, TMCO2, MAL, TNFRSF19, ERVFRD-1, PRB1, SYCP2, SLC6A19,
BSND, CELF6, SPINK6, PRICKLE4, CABP4, GLUD2, MBLAC1, TOMM20L, NRAP, OSTN, GNLY, IGFL3, PLEK, LRRD1, NPAP1, PLB1, USP26, SLC26A1, TRH, SIGLECL1, CTRC, PGA5, ZNF560, NOG, FAM177B,
PKDREJ, NPBWR1, LHFPL7, TRIM55, FYB2, PCDHGA3, WNT7B, MS4A7, PDZRN4, WFDC1, CAMK2B, CYP2A6, MPIG6B, C18orf63, LCNL1, LCT, ZNF541, UBQLNL, ADGRA1, BTNL9, CRYBB3, CFAP206, KLK11, FBXO40, CSDC2,
MOS, LY6G6D, EFCAB12, MSMP, KCNA7, PCDHAC2, ADAM18, SMPD1, SLC17A1, IDI2, OR5B2, CA5A, DKK4, ZFP92, UTS2B, PTPN20, PRR35, MDFIC2, TPPP3, SCNN1B, LOC122526780, PRSS38, MYF5, ANXA8, KCNJ15,
GH1, DDX4, MAEL, ADIRF, YIPF7, RHAG, ZMYND10, APOL5, LCP2, TRPM8, ADAM20, ADRA1B, C10orf90, MAGEA12, GRAPL, SLC51B, PTCRA, RGR, RORC, NPPA, ANGPTL8, NACA2, TIGIT, EIF2S3B, EPOP,
MRLN, TMEM156, OTOF, DCAF12L2, GAL3ST2, SERPIND1, CCL25, EXD1, MAFA, CHRNB4, PDE4DIP, SAR1A, AGAP6, SCRG1, TMEM160, PTDSS2, DVL2, CYP11A1, AP5M1, UROS, DOCK10, DPY19L2, KLHL20, POLN, NAT10,
SEMA7A, POMC, PGBD4, CSPG4, SDR42E2, CRHR1, PPP2R2B, GPR87, PRODH, NSD1, CPTP, ZNF792, SLC10A6, GJB3, ZDHHC4, PRPF6, RBM44, QSOX2, CCNP, ZNF341, BCL11A, EP400, SNTG1, GALNT17, GEN1,
MYO10, SULF1, TONSL, RPS20, SCN5A, SLC66A1, ARL2, KCND3, P3H2, HIBADH, WDR91, NOA1, FAM8A1, ADCK2, NFATC1, METTL21A, COL16A1, PI15, C1orf56, DRC10, PIANP, C3, ANKLE1, RRM2B, ERCC1,
ARRDC4, STXBP2

Decreased expression (107):
- SV2C (synaptic vesicle glycoprotein 2C)
- EOLA2 (endothelium and lymphocyte associated ASCH domain 2)
- SIM1 (SIM bHLH transcription factor 1)
- OLFML1 (olfactomedin like 1)
- WDR43 (WD repeat domain 43)
- PSD4 (pleckstrin and Sec7 domain containing 4)
- MAPK8IP2 (mitogen-activated protein kinase 8 interacting protein 2)
- HAO2 (hydroxyacid oxidase 2)
- DYDC1 (DPY30 domain containing 1)
- CCER2 (coiled-coil glutamate rich protein 2)
- GGN (gametogenetin)
- IGFBP7 (insulin like growth factor binding protein 7)
- PKD1L1 (polycystin 1 like 1, transient receptor potential channel interacting)
- OR14A16 (olfactory receptor family 14 subfamily A member 16)
- TUBB2B (tubulin beta 2B class IIb)
- VCX3B (variable charge X-linked 3B)
- PRDM1 (PR/SET domain 1)
- ITGA11 (integrin subunit alpha 11)
- MTMR11 (myotubularin related protein 11)
- GCNT3 (glucosaminyl (N-acetyl) transferase 3, mucin type)
- ELF4 (E74 like ETS transcription factor 4)
- SERF1A (small EDRK-rich factor 1A)
- CCDC71 (coiled-coil domain containing 71)
- THRSP (thyroid hormone responsive)
- NLRP10 (NLR family pyrin domain containing 10)
- GPD1L (glycerol-3-phosphate dehydrogenase 1 like)
- RIPPLY2 (ripply transcriptional repressor 2)
- CRYGN (crystallin gamma N)
- SPACDR (sperm acrosome developmental regulator)
- TMEM31 (transmembrane protein 31)
- KLHDC8A (kelch domain containing 8A)
- GABRB2 (gamma-aminobutyric acid type A receptor subunit beta2)
- CARMIL3 (capping protein regulator and myosin 1 linker 3)
- RBM20 (RNA binding motif protein 20)
- DSCAM (DS cell adhesion molecule)
- GLIPR1 (GLI pathogenesis related 1)
- ACTG1 (actin gamma 1)
- STRAP (serine/threonine kinase receptor associated protein)
- ARHGAP10 (Rho GTPase activating protein 10)
- CRK (CRK proto-oncogene, adaptor protein)
- STRADB (STE20 related adaptor beta)
- KHDRBS3 (KH RNA binding domain containing, signal transduction associated 3)
- ZNF253 (zinc finger protein 253)
- ZBTB7C (zinc finger and BTB domain containing 7C)
- AHNAK2 (AHNAK nucleoprotein 2)
- INPP4B (inositol polyphosphate-4-phosphatase type II B)
- LYRM4 (LYR motif containing 4)
- TEC (tec protein tyrosine kinase)
- SCFD1 (sec1 family domain containing 1)
- NHSL3 (NHS like 3)
- WARS1 (tryptophanyl-tRNA synthetase 1)
- ATP8B1 (ATPase phospholipid transporting 8B1)
- DDX3X (DEAD-box helicase 3 X-linked)
- ZNF213 (zinc finger protein 213)
- EBP (EBP cholestenol delta-isomerase)
- DYNC2I2 (dynein 2 intermediate chain 2)
- ACVR2B (activin A receptor type 2B)
- BMP2 (bone morphogenetic protein 2)
- PTCD3 (pentatricopeptide repeat domain 3)
- OR56A1 (olfactory receptor family 56 subfamily A member 1)
- H2BC12 (H2B clustered histone 12)
- PTGDS (prostaglandin D2 synthase)
- TSC1 (TSC complex subunit 1)
- ZNF653 (zinc finger protein 653)
- ZNF165 (zinc finger protein 165)
- ZSWIM7 (zinc finger SWIM-type containing 7)
- EIF1B (eukaryotic translation initiation factor 1B)
- CORO6 (coronin 6)
- MRNIP (MRN complex interacting protein)
- LYRM1 (LYR motif containing 1)
- KREMEN2 (kringle containing transmembrane protein 2)
- HRH3 (histamine receptor H3)
- ECEL1 (endothelin converting enzyme like 1)
- TIPIN (TIMELESS interacting protein)
- BAIAP3 (BAI1 associated protein 3)
- LPAR2 (lysophosphatidic acid receptor 2)
- C1QTNF3 (C1q and TNF related 3)
- LNX1 (ligand of numb-protein X 1)
- SLC71A2 (solute carrier family 71 member 2)
- CCM2 (CCM2 scaffold protein)
- AKIRIN1 (akirin 1)
- IGSF10 (immunoglobulin superfamily member 10)
- ADAM11 (ADAM metallopeptidase domain 11)
- CDK3 (cyclin dependent kinase 3)
- GEMIN4 (gem nuclear organelle associated protein 4)
- TERF2IP (TERF2 interacting protein)
- CCDC174 (coiled-coil domain containing 174)
- RLIG1 (RNA 5'-phosphate and 3'-OH ligase 1)
- BASP1 (brain abundant membrane attached signal protein 1)
- H2AX (H2A.X variant histone)
- FAM227B (family with sequence similarity 227 member B)
- ASPHD1 (aspartate beta-hydroxylase domain containing 1)
- MED20 (mediator complex subunit 20)
- NBN (nibrin)
- TTLL1 (TTL family tubulin polyglutamylase complex subunit L1)
- ASAP3 (ArfGAP with SH3 domain, ankyrin repeat and PH domain 3)
- NODAL (nodal growth differentiation factor)
- TTC21A (tetratricopeptide repeat domain 21A)
- ZNF20 (zinc finger protein 20)
- ST14 (ST14 transmembrane serine protease matriptase)
- AADAT (aminoadipate aminotransferase)
- MALT1 (MALT1 paracaspase)
- NBPF3 (NBPF member 3)
- IVNS1ABP (influenza virus NS1A binding protein)
- ENTPD6 (ectonucleoside triphosphate diphosphohydrolase 6)
- SDC3 (syndecan 3)
- PARPBP (PARP1 binding protein)

Gene set: ADRB2
adrenoceptor beta 2, surface. This gene encodes beta-2-adrenergic receptor which is a member of the G protein-coupled receptor superfamily. This receptor is directly associated with one of its ultimate effectors, the class C L-type calcium channel Ca(V)1.2. This receptor-channel complex also contains a G protein, an adenylyl cyclase, cAMP-dependent kinase, and the counterbalancing phosphatase, PP2A. The assembly of the signaling complex provides a mechanism that ensures specific and rapid signaling by this G protein-coupled receptor. This gene is intronless. Different polymorphic forms, point mutations, and/or downregulation of this gene are associated with nocturnal asthma, obesity and type 2 diabetes. [provided by RefSeq, Jul 2008] (NCBI Entrez Gene Database, 154)
